TG101348
Homo sapiens, PTMsigDB

Category: sites that change under a drug in P100 assays

Proteins with sites that go up (73):
- PLEKHO2 (pleckstrin homology domain containing O2): S390 up
- ACAP2 (ArfGAP with coiled-coil, ankyrin repeat and PH domains 2): S521 up
- PPIG (peptidylprolyl isomerase G): S356 up
- RPL23A (ribosomal protein L23a): T42 up
- CBS (cystathionine beta-synthase): S199 up
- CDK11B (cyclin dependent kinase 11B): T595 up
- ZNF638 (zinc finger protein 638): T1851 up
- IGF2BP2 (insulin like growth factor 2 mRNA binding protein 2): S164 up
- CAP1 (cyclase associated actin cytoskeleton regulatory protein 1): S308 up
- SRGAP2 (SLIT-ROBO Rho GTPase activating protein 2): S916 up
- SAMD4B (sterile alpha motif domain containing 4B): S592 up
- LRRC47 (leucine rich repeat containing 47): S431 up
- DDX46 (DEAD-box helicase 46): S804 up
- MAP1B (microtubule associated protein 1B): T1949 up; T2034 up
- ZC3H18 (zinc finger CCCH-type containing 18): S868 up
- DCAF1 (DDB1 and CUL4 associated factor 1): S197 up; S255 up
- PPP1R12A (protein phosphatase 1 regulatory subunit 12A): S507 up
- USP42 (ubiquitin specific peptidase 42): S75 up
- CDK1 (cyclin dependent kinase 1): Y15 up
- PTGES3 (prostaglandin E synthase 3): S113 up
- MATR3 (matrin 3): S188 up
- SMC5 (structural maintenance of chromosomes 5): S12 up
- TJAP1 (tight junction associated protein 1): S531 up
- EIF4ENIF1 (eukaryotic translation initiation factor 4E nuclear import factor 1): S587 up
- TNIP1 (TNFAIP3 interacting protein 1): S266 up
- RAI1 (retinoic acid induced 1): S1164 up
- LIN54 (lin-54 DREAM MuvB core complex component): S310 up
- AFAP1L1 (actin filament associated protein 1 like 1): S745 up
- BCLAF3 (BCLAF1 and THRAP3 family member 3): S15 up
- ANXA2 (annexin A2): S127 up
- RPLP1 (ribosomal protein lateral stalk subunit P1): S104 up
- NCBP1 (nuclear cap binding protein subunit 1): S22 up
- KHDRBS1 (KH RNA binding domain containing, signal transduction associated 1): S20 up
- TLE1 (TLE family member 1, transcriptional corepressor): S286 up
- PHLDB1 (pleckstrin homology like domain family B member 1): S563 up
- RPS6KA1 (ribosomal protein S6 kinase A1): S380 up
- C11orf58 (chromosome 11 open reading frame 58): S17 up
- KIAA1217 (KIAA1217): S357 up
- HMCES (5-hydroxymethylcytosine binding, ES cell specific): S295 up
- PLEKHA5 (pleckstrin homology domain containing A5): S855 up
- TOP2B (DNA topoisomerase II beta): S1581 up; S1552 up
- IBTK (inhibitor of Bruton tyrosine kinase): S1045 up
- NUMA1 (nuclear mitotic apparatus protein 1): S1862 up
- KLC4 (kinesin light chain 4): S554 up
- ZNF740 (zinc finger protein 740): S44 up
- PDLIM7 (PDZ and LIM domain 7): T251 up
- CUL9 (cullin 9): S1457 up
- H1-10 (H1.10 linker histone): S31 up
- TK1 (thymidine kinase 1): S13 up
- MISP (mitotic spindle positioning): S394 up
- TJP2 (tight junction protein 2): S130 up
- RSL1D1 (ribosomal L1 domain containing 1): S361 up
- MLLT1 (MLLT1 super elongation complex subunit): S292 up
- TBC1D15 (TBC1 domain family member 15): S205 up
- MVB12A (multivesicular body subunit 12A): S202 up
- SMARCA5 (SNF2 related chromatin remodeling ATPase 5): S116 up
- BAG3 (BAG cochaperone 3): S279 up
- PPFIBP1 (PPFIB scaffold protein 1): S37 up
- ARHGEF16 (Rho guanine nucleotide exchange factor 16): S191 up
- TP53BP1 (tumor protein p53 binding protein 1): S500 up
- PRRC2C (proline rich coiled-coil 2C): S926 up
- BTF3 (basic transcription factor 3): S158 up
- SENP1 (SUMO specific peptidase 1): S157 up
- SLBP (stem-loop histone mRNA binding protein): T171 up
- AJUBA (ajuba LIM protein): S263 up
- TASOR (transcription activation suppressor): T921 up
- PPP1R1B (protein phosphatase 1 regulatory inhibitor subunit 1B): S45 up
- ACIN1 (apoptotic chromatin condensation inducer 1): S561 up
- ARHGAP35 (Rho GTPase activating protein 35): S1179 up
- CTNNB1 (catenin beta 1): S552 up
- LMNA (lamin A/C): S22 up; S277 up; S392 up
- NUP107 (nucleoporin 107): S86 up
- NOLC1 (nucleolar and coiled-body phosphoprotein 1): S538 up

Proteins with sites that go down (60):
- ABCF1 (ATP binding cassette subfamily F member 1): S166 down
- AFF4 (ALF transcription elongation factor 4): S814 down
- AHSG (alpha 2-HS glycoprotein): S138 down
- AKAP12 (A-kinase anchoring protein 12): S612 down
- AKT1S1 (AKT1 substrate 1): T246 down
- AMOTL1 (angiomotin like 1): S241 down
- BAD (BCL2 associated agonist of cell death): S99 down
- C8orf33 (chromosome 8 open reading frame 33): T19 down
- CD44 (CD44 molecule (IN blood group)): S706 down
- CEP170 (centrosomal protein 170): S359 down
- DHX16 (DEAH-box helicase 16): S103 down; S106 down
- DKC1 (dyskerin pseudouridine synthase 1): S494 down
- DPYSL2 (dihydropyrimidinase like 2): S542 down
- DSN1 (DSN1 component of MIS12 kinetochore complex): S58 down
- DST (dystonin): S1382 down
- DYNC1I2 (dynein cytoplasmic 1 intermediate chain 2): S81 down
- EDC4 (enhancer of mRNA decapping 4): S729 down
- EIF4B (eukaryotic translation initiation factor 4B): S422 down
- EPB41L2 (erythrocyte membrane protein band 4.1 like 2): S598 down
- FLNC (filamin C): S2233 down
- GPS1 (G protein pathway suppressor 1): S474 down
- HNRNPM (heterogeneous nuclear ribonucleoprotein M): S575 down
- HUWE1 (HECT, UBA and WWE domain containing E3 ubiquitin protein ligase 1): S1084 down
- IGF2R (insulin like growth factor 2 receptor): S2409 down
- KDM2A (lysine demethylase 2A): S832 down
- LARP1 (La ribonucleoprotein 1, translational regulator): S774 down; S824 down
- LIMCH1 (LIM and calponin homology domains 1): S231 down
- MACC1 (MET transcriptional regulator MACC1): S74 down
- MAP7D1 (MAP7 domain containing 1): S446 down
- MARCKS (myristoylated alanine rich protein kinase C substrate): S167 down
- MICAL3 (microtubule associated monooxygenase, calponin and LIM domain containing 3): S1649 down
- MLF2 (myeloid leukemia factor 2): S238 down
- NCAM1 (neural cell adhesion molecule 1): S784 down
- NCOA7 (nuclear receptor coactivator 7): T358 down
- NHSL3 (NHS like 3): S862 down
- NOL7 (nucleolar protein 7): S133 down
- NOP2 (NOP2 nucleolar protein): S67 down
- NRF1 (nuclear respiratory factor 1): S136 down
- PATL1 (PAT1 homolog 1, processing body mRNA decay factor): S120 down
- PRICKLE2 (prickle planar cell polarity protein 2): S695 down
- PUM1 (pumilio RNA binding family member 1): S209 down
- RERE (arginine-glutamic acid dipeptide repeats): S1266 down
- REXO4 (RNA exonuclease 4): S15 down
- RPAIN (RPA interacting protein): S7 down
- RRP15 (ribosomal RNA processing 15 homolog): T19 down
- SKA3 (spindle and kinetochore associated complex subunit 3): S110 down
- SMARCA4 (SWI/SNF related BAF chromatin remodeling complex subunit ATPase 4): S1417 down
- SON (SON DNA and RNA binding protein): S94 down
- SRRM1 (serine and arginine repetitive matrix 1): S874 down; S450 down
- SRSF11 (serine and arginine rich splicing factor 11): S449 down
- SVIL (supervillin): S707 down
- SYNRG (synergin gamma): T1100 down
- TDRP (testis development related protein): S173 down
- TNFAIP3 (TNF alpha induced protein 3): S645 down
- TPD52 (tumor protein D52): S176 down
- TPM2 (tropomyosin 2): S283 down
- TRA2B (transformer 2 beta homolog): S97 down
- ZBTB48 (zinc finger and BTB domain containing 48): S179 down
- ZNF185 (zinc finger protein 185 with LIM domain): S64 down
- ZNF318 (zinc finger protein 318): S2035 down

Proteins with sites that go both ways (3):
- RPS6 (ribosomal protein S6): S236 up; S240 down
- SRRM2 (serine/arginine repetitive matrix 2): S876 down; S440 down; S2071 up; S2702 up; T2289 down
- AHNAK (AHNAK nucleoprotein): S4986 down; S5752 up
